Gene set: Gamma-hydroxybutyric acidaemia C0268631 mouse GSE2866 sample 409
Species: Mus musculus
Database: Enrichr library Disease Perturbations from GEO
Study: GSE2866
Set type: genes differentially expressed in disease samples or models against controls
Resource: http://www.ncbi.nlm.nih.gov/geo/

Up-regulated or higher (384):
Atraid, Ndufa9, Sdhd, Ciao1, Jarid2, Pcsk1n, Fxyd7, Timm23, Nupr1, Ckb, Itm2c, Agt, Actr3, Arl6ip5, Mlf2, Sdhc, Gm11353, Cic, Fkbp2, Efna3, Oga, Igf1r, Hint1, Ccn3, Ndufs2,
Ubl5, Hivep2, Rps15a, Mdh2, Dlg1, Sncb, Sqstm1, Rack1, Dazap2, Astn1, Snap47, Ociad1, Pip4p2, Gatm, Napa, Baz2a, Alg2, Bsg, Rab5a, Tbc1d10a, Snx10, Nfe2l1, Fbxo21, Ahcyl1, Ppp2cb,
Get3, Dmtn, Dnajb6, Rogdi, Ndufs3, Jph3, Dctn1, Stmn2, Ptgds, Cadm1, Skic8, Nop10, Mrpl51, Pisd, Pitpnm1, Ftl1-ps2, Myl12a, Atp9a, Rps27rt, Psmd6, Arl2bp, Rps6, Rps27a, Hpcal1, Ndrg2,
Rpl13, Prepl, Bnip3, Rnf10, Ache, Cnih2, Srp14, Arpc4, Ptprs, Ptms, Spop, Gdf1, Clptm1, Pja1, Atp2c1, Itpk1, Stx1a, Rpl28, Taf9-ps, Tmem119, Capza2, Pgrmc1, Rps6ka2, Nudt3, Arf3,
Ncdn, Sesn1, Rps19, Gng3, Dhrs1, Pttg1ip, Smpd1, Macf1, Psmd4, Rmnd5a, Arhgef25, Sppl3, Nptn, Scamp1, Maf1, Tle5, Sgta, Eno1b, Txn1, Csf1r-ps, Slc6a15, Atp6v0a1, Slc25a36, Eif1b, Gnb2,
Gstm1, Rpl27a, Vps4a, Pdha1, Rabac1, Fkbp1b, Spats2, Fabp7, Syt11, Syt1, Kifap3, Atp6v1c1, Ythdf1, Elovl5, Rbm3, Atg12, Atp6v0e2, Tro, Nfix, Ypel3, Gpi1, Ugdh, Chd4, Ndufb3, Ap3b1,
Pcsk2, Atp1a1, Cuedc2, Actb, Rtn3, Kcnj9, Rps7, Zmiz2, Med27, Hba-a2, Xpo6, Yipf1, Sat1, Ank, Tff1, Dctn3, Pnck, Kcnq2, Nrgn, Ctps1, Dync1i1, Ldha, Prkaca, Matk, BC031181,
Psd, Rps5, Dnm1, Nap1l2, Ccndbp1, Tubb4a, Spock2, Ndufv1, Fyn, Slc30a3, Ap1ar, Gaa, Eif3j1, Rpl10a, Ltk, Ngef, Kmt2e, Samm50, Cfl1, Gapdh, Gnb1, Rragc, Ndufa11, H1f0, Ap2b1,
Ctsd, Grin1, Snrpb, Septin5, Mapk9, Mt3, Yipf3, Fth1, Snrpd2, Skp1, Dlgap4, Tef, Prpf8, Ptpre, Hk1, Nrcam, Map1lc3b, Eif3g, Xpr1, Rfng, Hif1a, Eif3c, Gm6570, Amfr, Marcksl1,
Stxbp1, Morf4l2, Grcc10, Gabbr1, Jtb, Dnaja1, Mff, Sf3a2, Ubb, Igf2bp2, Asns, Slc25a4, Dbnl, Sumo3, Mbd3, Gfap, Polr2f, Snx3, Gad1, Spns1, Zfp644, Mapk8ip3, Pex14, Eno2, Lta4h,
Slc22a17, Chrm1, Apbb1, Atf5, Plk3, Jund, Rpl5, Prnp, Apoe, Tpi1, Tspyl4, Safb, Tbr1, Trpc4ap, Lrrc8a, Eif2s3x, Gria1, Gm3724, Atxn10, Grina, Thy1, Prkar1b, Atox1, Ssr3, Rpl34,
Serpini1, Syn2, Ctnnd2, Brox, Necap1, Palm, Mef2d, Tpp1, Gja1, Pafah1b1, Abhd16a, Btg2, Arfgap2, Nnat, Rac1, Pfkm, Alas1, Nell2, Pla2g7, Aamp, Thra, Rnf11, Myl12b, Psmb1, Cyb5a,
Psmg4, Cckbr, Mapre3, Rxrb, Ndufs5, Gm9222, Rufy3, Atp13a2, Dnajc8, Pdap1, Saraf, Rpl21, Ap2a2, Clk1, Hap1, Dpm1, Cirbp, Herc1, Gnai2, Matr3, Kcnma1, Bin1, Ski, Rpl8, Bcan,
Ptp4a2, Gdi1, Uba1, Eif1, Inha, Psma7, Stx2, Naa60, Nsf, Glrb, Rps26, Arl6ip1, Ugt1a10, Tuba1c, U2af2, Fkbp8, Meg3, Tprg1l, Elob, Tmem165, Hmox1, Zwint, Ctss, Eif3k, Trim28,
Rps27, Mtch1, Rnf145, Sema4f, Nsg2, Slc7a5, St6galnac6, Ap3d1, Camk2b, Txndc16, Psat1, Sirpa, Prkcg, Septin9, Ube2l3, Atp6v0d1, Gm11847, Nkiras1, Slc3a2, Laptm4a, Ssrp1, Pcdhga10, Cltc, Arf1, Rab9,
Cyb561, Ylpm1, Arhgdia, Atp5c1-ps, Git1, Fxyd1, Ehmt2, Atp6v0b, Srp9

Down-regulated or lower (216):
Ptma, Cyc1, Npdc1, Fnta, Psmd1, Gm10221, Ubac1, Kcnk1, Rps3a1, Htra1, Cog6, Tpt1, Bzw1, Ndufb5, Cck, Cst3, Cct7, Tbc1d24, Lpar1, Clu, Morf4l1, Aifm1, GM20341, Tmsb10, Atp5if1,
Sft2d1, Slc6a1, Msmo1, Calb1, Maged1, Ugt8a, Mrfap1, Uqcrq, Mobp, Mtpn, Zmat3, GM19558, Prdx6, Snap25, Atp5mk, Atp2a2, Scd2, Nckap1, 2900097C17RIK, Cx3cl1, Ndufab1, Plpp3, Ccl27b, Hbb-b1, Trp53inp2,
Tuba4a, Enpp2, Ndufb6, Cpe, Stmn1, Ndufa7, Cox7b, Psmd7, Erdr1x, Rap1gds1, Calm3, Trak1, Dennd5a, Plk2, Hbb-b2, Basp1, Mag, Egr1, Rps2, Anapc5, Hnrnpa2b1, Dynlt1a, Fyttd1, Tuba1b, Ndrg4,
Arpp19, Tuba1a, Vsnl1, Ca2, Ppp3ca, Foxo4, Rps23, Ndufa5, Pgk1, Srsf2, Ctnnb1, Slc32a1, Ndufb2, Mbp, Polr2l, Tmsb4x, Timm8b, Vopp1, Cldn11, Scg2, Rhob, Penk, Hspd1, Mog, Hba-ps3,
Hspa5, Fkbp1a, Lamp1, Hdac2, Calm1, Rpl41, Hsp90aa1, Cntn1, Cnih1, Tagln3, Qdpr, Inpp4a, Ldhb, Sod1, Hmgcs1, Rplp1, H3c14, Ankrd13c, Gnai3, Rock2, Mt1, Nisch, Itpr1, Ywhaz, R3hdm1,
Plp1, Cox7c, Eef1a1, Calm2, GM19286, App, Add1, Gsk3a, Rpl37, H2az1, Higd2a, Prkar1a, B4galt1, Chchd10, LOC674800, Idi1, Rpl37a, Ndufc1, Cox7a2, Tspan7, Rps11, Azin1, Eif4a2, Phaf1, Gsn,
Ddit4, Rundc3a, Dio2, Ndrg1, Bdnf, Hsp90b1, Rab5if, Pcp4, H3f3a, Adcyap1, Gm9292, Bbln, Ppa1, Arpc2, Nav2, Osbpl1a, Rps24, Rtn4, Rbbp7, Ndufb8, Ppp2r2b, Aldoc, Sez6, Tubb5, Sar1a,
Aco2, H2ac6, Hsph1, Ina, Uba2, Rpl7a, Atp6v1d, Hba-a1, Mal, Timm13, Rapgef4, Sprr1b, S100b, Sgk1, Eid1, Tubb3, Adgrl1, Vmp1, Ubtf, Vps28, Cox6a1, Sptbn1, Prdx5, Arglu1, Hsp90ab1,
Rnasek, Fez1, Vps29, Scd1, Ywhah, Atp6v1b2, Kalrn, Ppia, Hnrnpdl, Sst, Akirin2, Ttr, Psmc6, Hspa8, Npy, Plekhb2
